Organism: Rattus norvegicus
Source: Enrichr library TG GATES 2020
Set type: genes differentially expressed in rat or human cells and tissues after a compound
Resource: https://toxico.nibiohn.go.jp/english/

Genes (1019):
Aarsd1, Abat, Abca8a, Abcb1a, Abcc2, Abcc4, Abcc8, Abcd3, Abcg8, Abhd1, Abhd11, Abhd12, Abhd14b, Abhd16a, Abhd2, Ablim1, Ablim3, Abtb3, Acaa2, Acad11, Acadl, Acadm, Acadsb, Acadvl, Acat1,
Dap, Acbd6, Acly, Acmsd, Aco1, Aco2, Acot1, Acot12, Acot2, Acot3, Acot4, Acot7, Acot8, Acsl1, Acsl3, Adam22, Adck5, Adh1c, Adh4, Adh7, Adig, Adipor2, Adsl, Adss1, Adtrp,
Aff1, Agxt, Aig1, Ak4, Akap13, Akap5, Akr1c14, Akr7a3, Alas1, Alcam, Aldh1a1, Aldh1a7, Aldh1l2, Aldh2, Aldh3a2, Aldh4a1, ALDR5, Alg8, Alkbh3, Ampd2, Ang, Angptl3, Angptl4, Ankh, Anxa1,
Anxa7, Apex1, Apip, Aplp2, Apmap, Apoa4, Apoa5, Apol9a, APOO-PS, Aqp7, Aqp9, Arfgap3, Por, Arhgap11a, Arhgap26, Arhgef19, Arid4b, Arl6, Arl6ip1, Arl8b, Armc9, Asap2, Asf1a, Asf1b, Asph,
Aspm, Asrgl1, Ass1, Atad3a, Atf5, Atosa, Atox1, Atp2a2, Atp2b2, Atp6v0d1, Atp6v1d, Atr, Aurka, Aurkb, Awat1, B4galt1, Banf1, Bbs2, Bcap29, Bccip, Bcl6b, Bclaf1, Bfar, Birc5, Blm,
Bmf, Bola3, Bop1, Bscl2, Btg1, Bub1, Bub1b, Bud23, C18h18orf54, C18h5orf63, C1h10orf143, C1rl, C1S1, C20h6orf136, C2cd2l, C2h3orf80, C2h4orf46, C4bpa, C5h1orf122, Cacna2d3, Cacybp, Cadps2, Calr, Caprin1, Cav2,
Cavin2, Cbx1, Cbx5, Cc2d2a, Ccdc34, Ccdc97, Ccna2, Ccnb1, Ccnb2, Ccne2, Ccnf, Ccng1, Cct2, Cct3, Cct4, Cct5, Cct6a, Cct7, Cct8, Cd14, Cd163, Cdc20, Cdca2, Cdca3, Cdca7,
Cdca8, Cdh2, Cdk2ap2, Cdk5rap2, Cdkn2c, Cdkn3, Cdo1, Ceacam1, Cenpf, Cenpk, Cenpm, Cenpn, Cenpq, Cenpt, Cenpw, Cep15, Cep70, Cep76, Cfh, Cfi, Chchd10, Chchd6, Chd9, Chka, Chkb,
Chmp1b, Chpt1, Chrna2, Ciao2b, Cib2, Cidea, Cited2, Cks2, Cldn10, Cldn25, Clmb, Colq, Cmbl, Cmip, Cmss1, Cmtm8, Cnot12, Coa5, Col18a1, Colec12, Copg1, Cops5, Coq10a, Coq3, Coq7,
Cpne8, Cpt1a, Cpt1b, Cpt2, Crat, Creb3l3, Crebl2, Creld2, Crem, Crip2, Crot, Crym, Ctps1, Ctsc, Cxcl1, Cxhxorf38, Cyc1, Cyp17a1, Cyp1a2, Cyp20a1, Cyp27a1, Cyp2d4, Cyp2j4, Cyp39a1, Cyp3a18,
Cyp4a1, Cyp4a3, Cyp4f1, Cyp4f4, Cyp4f6, Cyp51, Cyp8b1, Dab2, Dact2, Dag1, Dctpp1, Dcxr, Ddah1, Ddc, Ddx17, Ddx39a, Ddx39b, Ddx59, Decr1, Decr2, Dgat1, Dhdds, Dhrs4, Dhrs7, Dhtkd1,
Dio1, Dlgap5, Dmac2l, Dnajb11, Dnajb9, Dnajc3, Uox, Dnph1, Dpagt1, Dpt, Dpy19l3, Dpy30, Dpyd, Dsc2, Dscc1, Dstl1, Dtymk, Dus4l, Dut, Dynlt3, E2f8, Ech1, Eci1, Eci2, Ect2,
Edem1, Edem2, Ednra, Eea1, Eef1akmt1, Eef1d, Eef1e1, Efna1, Lbp, Ehhadh, Eif1ax, Eif2a, Eif2b3, Eif2s1, Elmod3, Eloc, Elovl2, Elovl6, Emc1, Emc6, Emc8, Emcn, Enpp1, Enpp3, Ephx2, Ergic2,
Erlec1, Ero1b, Esco2, Ethe1, Eva1a, Exosc8, Extl1, Ezh2, F5, Fabp12, Fabp3, Fabp5, Fads2, FAM177A, Fam20b, Fam72a, Fancb, Fancd2, Farsb, Fasn, Fastkd2, Fbxl4, Fbxl5, Fbxo33, Fdft1,
Fdx2, Fen1, Fga, Fgf21, Fgfr2, Fgl1, Fitm2, Fkbp11, Fkbp3, Fmo5, Fn3k, Fndc3b, Foxa1, Fyco1, Fzd1, Fzd4, Fzr1, Gale, Gar1, Gart, Gas2l3, Gas6, Gata6, Gatm, Gca,
Gcdh, Gck, Gclc, Gde1, Gfra1, Ggact, Ghitm, Gins1, Gins4, Gldc, Glrx3, Gls2, Glyatl2, GM14744, GM4961, Gmppb, Gna12, Gna14, Gnat3, Gne, Gpatch4, Gpc4, Gpcpd1, Gpd2, Gpr108,
Gpr146, Gprasp2, Gramd4, Grpel1, Gsdmd, Gstt3, Gtf3c3, Gtpbp10, Guk1, Gys2, H1f10, H2al2l, H2AW, H2ax, H2bc21, H3c1, H6pd, Hacl1, Hacl2, Hadha, Hadhb, Hamp, Hat1, Haus4, Haus7,
Hdc, Hdhd2, Hdhd3, Hectd1, Hes6, Hexb, Hibch, Higd1a, Hikeshi, Hltf, Hmgcl, Hmgcr, Hmgcs2, Hmgn2, Hmmr, Hnrnpa1, Hpf1, Hsd11b1, Hsd11b2, Hsd17b10, Hsd17b2, Hsd17b4, Hsdl2, Hsp90ab1, Hsp90b1,
Hspb1, Hspd1, Hspe1, Htatip2, Htra1, Hyou1, Icam1, Icoslg, Ide, Ifitm3, Ifrd2, Ift25, Ift57, Igf2bp3, Il17ra, Il1r1, Il1rap, Il6st, Immt, Impa2, Impdh2, Inhba, Inhbe, Inpp1, Insig1,
Ipo11, Ipo4, Ipo5, Iqgap3, Irf2, Irs3, Isoc2b, Isyna1, Itgb3bp, Itih1, Itih4, Kank2, Kgd4, Kiaa0586, Kiaa1671, Kif11, Kif16b, Kif18b, Kif20a, Kif20b, Kif22, Kif23, Klf11, Klf6, Klkb1,
Kmo, Kng2, Knstrn, Kntc1, Krcc1, Krt23, Lactb2, Lap3, Larp7, Cdk1, Ldhd, Lect2, Lgr4, Lima1, Lin9, Lmnb2, LOC100909491, LOC100909739, LOC100911946, LOC100912041, LOC102546784, LOC102550246, LOC102550824, LOC120102855, Lonp2,
Lpcat3, Lrp3, Lrp5, Lsm11, Lsm3, Lyrm9, Lysmd2, Mad2l1, Magohb, Magt1, Manba, Manf, Maob, Map4k4, Mat1a, Mbl1, Mbtd1, Mcm3, Mcm4, Mcm5, Mcm6, Mcm7, Mcm8, Mcrip2, Mcts2,
Mdc1, Me1, Mecr, Med4, Melk, Metap1d, Mettl15, Mettl5, Mfsd2a, Mgat2, Mgat4b, Mgll, Mgme1, Mims2, Miox, Mix23, Mki67, Mknk2, Mlh1, Mlycd, Mmachc, Mmgt1, Mms22l, Mnd1, Mocos,
Mpc1, Mpc2, Mplkip, Mrpl1, Mrpl12, Mrpl18, Mrpl19, Mrpl47, Mrpl49, Mrpl51, Mrpl55, Mrto4, Mtf1, Mthfr, Mtmr4, Mxd3, Myo1b, Myo5b, Myrf, Naa20, Naga, Nampt, Nap1l1, Nat8f5, Nav2,
Nbn, Ncapd2, Ncapg2, Ncaph, Ncaph2, Nceh1, Ndc1, Ndst1, Ndufaf4, Ndufaf7, Nectin3, Neo1, Neto2, Nfat5, Nfe2, Nherf1, Nim1k, Nipal2, Nktr, Nme1, Nme6, Nob1, Nop58, Nop9, Nr1d1,
Nr2c1, Nr3c1, Nrbp2, Nsa2, Nsmce1, Nt5c3b, Nt5dc1, Nt5e, Nucleolin, Nuf2, Nup205, Nup37, Nusap1, Oaf, Ociad1, Ociad2, Odc1, Odf2l, Ola1, Oplah, Ostn, Otc, Otub2, P2rx7, P2ry14,
P2ry2, P4hb, Pa2g4, Pabpc4, Pak1ip1, Pank1, Papss2, Parl, Pbk, Pbxip1, Pclaf, Pcna, Pcsk6, Pcsk9, Pctp, Pdhx, Pdia3, Pdia4, Pdia6, Pdk4, Pdxkl1, Per2, Pex11a, Pex16, Pex19,
Pfdn2, Pgam5, Pgrmc2, Phb2, Phlda3, Pik3c2g, Pink1, Pip4p2, Pkdcc, Pkib, Pklr, Plek2, Plekhb1, Plgrkt, Plin2, Plin5, Plk1, Plk4, Plxna2, Pm20d1, Pmf1, Pmm1, Pno1, Pnpla3, Pold1,
Pold2, Polg2, Rpa2, Polr2e, Pomgnt1, Pon3, Ppara, Ppcs, Ppia, Ppib, Ppih, Ppil3, Ppm1k, Ppp1r14a, Ppp1r3b, Ppp2r2d, Ppp4r2, Praf2, Prelid2, Prkaa1, Prodh1, Prrg4, PRSS43, Prxl2b, Psip1,
Psma1, Psma2, Psma4, Psma5, Psma7, Psmb3, Psmb8, Psmc1, Psmc3, Psmc5, Psmd1, Psmd12, Psmd13, Psmd14, Psmd2, Psmd3, Psmd6, Psmg2, Pspc1, Pter, Ptgfrn, Ptgr1, Ptgr2, Ptpa, Ptprf,
Ptprj, Ptprk, Ptrh2, Pttg1, Pxdn, Qpct, Rab30, Rab31, Rab40b, Rabggtb, Racgap1, Rad18, Rad23a, Rad51b, Rangrf, Rapgef4, Rarb, Rasgef1b, Rassf8, Rbbp8, Rbl1, Rbm8a, Rbmxl1, Rbp2, Rcan1,
Rcbtb1, Rcc2, Rdh5, Reep4, Rfc2, Rfc3, Rfc4, Rgs16, Rhbdf1, Rhof, Rnase4, Rnd2, Rnps1, Rogdi, Rrm1, Rrp12, Rrs1, RT1-CE5, RT1-S3, Rtn4, Rxrg, S1pr1, Sack1d, Sapcd2, Saraf,
Saxo4, Saxo6, Scly, Sdc1, Sdc2, Sdf2l1, Sec11c, Sec22b, Sec23b, Sec24d, Sec31a, Sec61a1, Sec61a2, Sec61b, Sec63, Sel1l, Selenop, Serp1, Serpina11, Serpinf2, Setd4, Sez6, Sgcb, Sgo1, Sh2b3,
Shank2, Shcbp1, Sil1, Ska1, Skil, Slbp, Slc10a2, Slc12a2, Slc16a1, Slc16a12, Slc16a13, Slc16a6, Slc17a3, Slc17a4, Slc18a1, Slc20a2, Slc22a5, Slc22a8, Slc25a10, Slc25a20, Slc25a23, Slc25a42, Slc27a2, Slc2a2, Slc2a5,
Slc30a1, Slc33a1, Slc37a4, Slc38a2, Slc38a3, Slc39a14, Slc39a7, Slc39a8, Slc3a2, Slc4a4, Slc66a3, Slc6a9, Slco1a1, Slco2b1, Smarca2, Smc2, Smc4, Smco4, Smim1, Smim26, Snrpa1, Snrpd1, Snrpf, Snx10, Snx21,
Snx24, Sorbs1, Xdh, Sorl1, Spag5, Spc24, Spc25, Spdl1, Spmip11, Srd5a1, Srsf10, Ssr3, St3gal1, St6gal1, Stab1, Stac3, Stard3nl, Stat3, Stip1, Stk24, Styxl1, Suclg1, Sumf1, Surf4, Syne1,
Tacc3, Taf11l1, Tamm41, Tatdn3, Tbc1d14, Tbl1xr1, Tcerg1, Tcf19, Tcn2, Tcp1, Ten1, Tent5c, Tfam, Them4, Thg1l, Thnsl1, Thoc5, Thoc6, Thrsp, Thumpd3, Timm10b, Timm17a, Timm21, Timm8a1, Timm9,
Tinf2, Tk1, Tkfc, Tle2, Tma16, Tmed3, Tmed5, Tmed9, Tmem120a, Tmem126a, Tmem127, Tmem14c, Tmem160, Tmem176a, Tnfaip2, Tnfrsf12a, Tomm20, Tomm5, Top2a, Tor1aip2, Tor3a, Tp53bp2, Trim37, Trim59, Trmt10b,
Trmt6, Trub1, Tsc22d1, Tsc22d3, Tsku, Tsr1, Ttc27, Ttc32, Ttc36, Ttk, Tubb4b, Tubb5, Tubb6, Tubg1, Txndc11, Txnip, Tyms, Tyro3, Tysnd1, Ube2c, Ube2h, Ube2s, Ube2t, Ube2v2, Uchl5,
Ucp2, Ugdh, Ugp2, Ugt2a1, Ugt2b, Ugt2b1, Ugt2b15, Uhrf1, Umps, Uqcc4, Urad, Usp10, Usp2, Usp38, Vangl1, Vegfa, Vkorc1, Vnn1, Vrk1, Vwa8, Wdr46, Wee1, Wfdc21, Wfdc3, Wipi1,
Xk, Xkr5, Xpnpep2, Xpo4, Xylt2, Yeats4, Ypel3, Zdhhc2, Zfp207, Zfp236, Zfp260, Zfp367, Zfp593, ZFP750, Znrd2, Zpr1, Zwilch, Zwint

Gene list: 24hr WY-14643
